Set: Minodronic acid_PANC-1
Species: Homo sapiens
Database: Harmonizome dataset Tahoe Therapeutics Tahoe 100M Perturbation Atlas
Description: Minodronic acid perturbation in PANC-1 cell line (Tahoe Therapeutics)
Set type: drug perturbation
Association: gene-drug perturbation associations by differential expression of gene following drug perturbation
Measurement: gene expression by RNA-seq

Increased expression (100):
VCL, AKAP12, EGR1, FBL, PABPC1, SERPINE1, VIM, MACF1, MCL1, THSD4, PHLDA1, KCNMA1, INTS6, PLEKHG2, SRRM2, SFTPA2, AKT2, TPM1, UACA, SAMD4B, ANKRD11, MYO1E, MSN, ZSWIM6, PDLIM5,
MYH9, VEGFA, SEPTIN9, PITPNC1, UBASH3B, HMGA2, DST, PFN1, EIF4G1, MTHFD1L, APLP2, ANGPTL4, NUP98, SLC35F3, MSRB3, AKAP13, CAPZB, RSU1, HSP90AA1, POTEF, HDAC9, PPP3CA, TRIP12, PLEC, TNRC18,
EIF4G3, ACTG1, NHSL1, HMGA1, HSPA9, LOC102724023, MYO10, ATG7, ACTN1, NCOR2, IGF2BP2, ZFP36, FTL, MAP1B, CTSD, JUN, CENPF, LPP, RNF220, HUWE1, MTHFD2, MYADM, HSPG2, HIVEP3, FERMT2,
FBXO17, EXT1, ACTR3, GNB1, TANC2, BRD2, EEF2, MAML3, LMNA, HERC4, CACNG8, YARS1, PLAU, PTPN14, RAB7A, FOSL1, DOCK1, RBM3, UBAP2, PKM, RASAL2, MED29, BRD4, HSP90AB1, WNK1

Decreased expression (100):
HSP90B1, TXNRD1, ANXA2, SMAD3, NAP1L1, HSPA5, ZNF292, OGA, CD44, MYOF, BIRC6, TAF1D, SCD, SPAG9, TMEM123, SEMA4B, RPS12, CANX, GCNT2, RPLP2, RPLP1, KDM3A, DHX32, MARCHF6, SEC63,
SPATS2L, ARRDC3, NAMPT, JMJD1C, RPL38, ARHGEF12, PGK1, RPL37A, TMEM41B, FOXO3, RTN4, PSMC4, PRELID2, RPS16, SNX14, MORF4L2, BRWD3, FNDC3B, RLF, NPM1, NFE2L2, GOLGA4, ARL6IP1, TNPO1, RUNX1,
AP3B1, CALU, S100A10, AP2B1, RBM39, RPL28, SUCO, MAP3K2, YWHAZ, MBNL2, PLOD2, GPRC5A, AFDN, ZCCHC7, WDR45B, SBF2, TSC22D2, BIRC2, RB1CC1, USP3, RPS27A, CD109, TPT1, PJA2, YEATS2,
PNISR, ANKIB1, MATR3, HM13, KLF6, KMT2C, RPS3, HNRNPH1, ANKRD28, PIK3C2A, CAVIN1, CMSS1, ANLN, MARCHF7, SHTN1, ZFR, WSB1, MARF1, COG5, HIF1A, SEC31A, TAS2R14, TRPM7, P4HA1, ATP13A3
